Neratinib (maleate)_SHP-77
Homo sapiens, Harmonizome dataset Tahoe Therapeutics Tahoe 100M Perturbation Atlas

Neratinib (maleate) perturbation in SHP-77 cell line (Tahoe Therapeutics)

Set type: drug perturbation
Association: gene-drug perturbation associations by differential expression of gene following drug perturbation
Measurement: gene expression by RNA-seq

Increased expression (100):
VGF, PDE10A, ENO1, SMOC1, MYH9, MAP1B, ADARB2, MCL1, STC1, TPM3, PSD3, DGKD, KTN1, CTNNA1, SMC1A, SPTBN1, ADAR, EEF2, RNF213, PCBP2, MT2A, CHGB, NR4A1, SET, EZR,
RPH3AL, PGK1, LOC112694756, MPRIP, ASPH, BNIP3L, PCSK1, DST, ELL2, RPS18, SNAP25, HSP90AB1, TMEM255B, MSN, EIF2AK2, PKM, CDC42BPA, FAM13A, NDRG1, BCAS3, TPM4, IFI6, PITPNC1, SGIP1, RPL3,
HUWE1, FLNB, HSPA9, PABPC1, DNAJC5, DHRS3, POTEF, APLP2, PARP14, SLC7A5, CHD1L, MACROD2, YWHAH, BACE2, ZNF395, TRAPPC9, SMAD9, MDGA2, ARHGEF2, VEGFA, ANKH, GARS1, WWOX, RPS27, FBL,
XPOT, PARVB, PITPNM2, PLCB1, SDK1, PRUNE2, MATR3, PDE8A, TBC1D5, PLOD2, RAD51B, KIF1A, FOXK1, RPS3, SPTAN1, SEPTIN9, KIDINS220, POU6F2, AVL9, PRG2, BNIP3, RPS6, UNC13A, DYNC1H1, CEP250

Decreased expression (100):
- GPC6 (glypican 6)
- NALF1 (NALCN channel auxiliary factor 1)
- HSP90B1 (heat shock protein 90 beta family member 1)
- HSPA5 (heat shock protein family A (Hsp70) member 5)
- SNTG1 (syntrophin gamma 1)
- CALCA (calcitonin related polypeptide alpha)
- STXBP5 (syntaxin binding protein 5)
- HSP90AA1 (heat shock protein 90 alpha family class A member 1)
- KCND2 (potassium voltage-gated channel subfamily D member 2)
- PTCHD4 (patched domain containing 4)
- CNKSR3 (CNKSR family member 3)
- KCNB2 (potassium voltage-gated channel subfamily B member 2)
- IGFBP5 (insulin like growth factor binding protein 5)
- GPC5 (glypican 5)
- GRIK1 (glutamate ionotropic receptor kainate type subunit 1)
- RIT2 (Ras like without CAAX 2)
- NKAIN2 (sodium/potassium transporting ATPase interacting 2)
- ATF6 (activating transcription factor 6)
- ARB2A (ARB2 cotranscriptional regulator A)
- MYCBP2 (MYC binding protein 2)
- TENT5A (terminal nucleotidyltransferase 5A)
- ACTG1 (actin gamma 1)
- ROBO1 (roundabout guidance receptor 1)
- FGF14 (fibroblast growth factor 14)
- DNAJC3 (DnaJ heat shock protein family (Hsp40) member C3)
- GMDS (GDP-mannose 4,6-dehydratase)
- NCKAP5 (NCK associated protein 5)
- FNDC3A (fibronectin type III domain containing 3A)
- ZNF804A (zinc finger protein 804A)
- NIPBL (NIPBL cohesin loading factor)
- RAB7A (RAB7A, member RAS oncogene family)
- ADGRL2 (adhesion G protein-coupled receptor L2)
- TMSB4X (thymosin beta 4 X-linked)
- RPS21 (ribosomal protein S21)
- HNRNPA2B1 (heterogeneous nuclear ribonucleoprotein A2/B1)
- CNOT2 (CCR4-NOT transcription complex subunit 2)
- SIK3 (SIK family kinase 3)
- HSPH1 (heat shock protein family H (Hsp110) member 1)
- NELL1 (neural EGFL like 1)
- CACNA2D1 (calcium voltage-gated channel auxiliary subunit alpha2delta 1)
- ZSWIM6 (zinc finger SWIM-type containing 6)
- ESRRG (estrogen related receptor gamma)
- EXT1 (exostosin glycosyltransferase 1)
- HOMER1 (homer scaffold protein 1)
- ASH1L (ASH1 like histone lysine methyltransferase)
- NTS (neurotensin)
- NF1 (neurofibromin 1)
- CUL3 (cullin 3)
- ARHGAP26 (Rho GTPase activating protein 26)
- PEG10 (paternally expressed 10)
- GAPDH (glyceraldehyde-3-phosphate dehydrogenase)
- TPT1 (tumor protein, translationally-controlled 1)
- DENND4A (DENN domain containing 4A)
- ST18 (ST18 C2H2C-type zinc finger transcription factor)
- TOX (thymocyte selection associated high mobility group box)
- KCTD8 (potassium channel tetramerization domain containing 8)
- SLC38A2 (solute carrier family 38 member 2)
- CADM1 (cell adhesion molecule 1)
- PTMA (prothymosin alpha)
- CACNA1A (calcium voltage-gated channel subunit alpha1 A)
- GOLGB1 (golgin B1)
- GDAP1 (ganglioside induced differentiation associated protein 1)
- MCTP1 (multiple C2 and transmembrane domain containing 1)
- CACNA1D (calcium voltage-gated channel subunit alpha1 D)
- CLTC (clathrin heavy chain)
- SSBP2 (single stranded DNA binding protein 2)
- INHBA (inhibin subunit beta A)
- KIAA0825 (KIAA0825)
- PSME4 (proteasome activator subunit 4)
- FAF1 (Fas associated factor 1)
- BIRC6 (baculoviral IAP repeat containing 6)
- ANKRD17 (ankyrin repeat domain 17)
- CDK13 (cyclin dependent kinase 13)
- TAX1BP1 (Tax1 binding protein 1)
- MMP26 (matrix metallopeptidase 26)
- S100A9 (S100 calcium binding protein A9)
- CA8 (carbonic anhydrase 8 (inactive))
- SLC4A7 (solute carrier family 4 member 7)
- DYRK1A (dual specificity tyrosine phosphorylation regulated kinase 1A)
- GAREM1 (GRB2 associated regulator of MAPK1 subtype 1)
- TRIO (trio Rho guanine nucleotide exchange factor)
- AGMO (alkylglycerol monooxygenase)
- HNRNPC (heterogeneous nuclear ribonucleoprotein C)
- KCNJ6 (potassium inwardly rectifying channel subfamily J member 6)
- TENM1 (teneurin transmembrane protein 1)
- SEC31A (SEC31 homolog A, COPII component)
- FAAH2 (fatty acid amide hydrolase 2)
- TOP2A (DNA topoisomerase II alpha)
- FUS (FUS DNA/RNA binding protein)
- LCOR (ligand dependent nuclear receptor corepressor)
- SCFD2 (sec1 family domain containing 2)
- SMC4 (structural maintenance of chromosomes 4)
- SERGEF (secretion regulating guanine nucleotide exchange factor)
- SPDYA (speedy/RINGO cell cycle regulator family member A)
- TTC3 (tetratricopeptide repeat domain 3)
- SATB2 (SATB homeobox 2)
- TTC19 (tetratricopeptide repeat domain 19)
- TRIM9 (tripartite motif containing 9)
- MIS18BP1 (MIS18 binding protein 1)
- FN1 (fibronectin 1)
